Gene set: FBXO2
Organism: Homo sapiens
Source: Harmonizome dataset CM4AI KOLF21J CRISPRi Gene Perturbation Atlas
Set type: gene perturbation
Association: gene-gene perturbation associations by differential expression of gene A following perturbation of gene B
Measurement: gene expression by RNA-seq
F-box protein 2. This gene encodes a member of the F-box protein family which is characterized by an approximately 40 amino acid motif, the F-box. The F-box proteins constitute one of the four subunits of the ubiquitin protein ligase complex called SCFs (SKP1-cullin-F-box), which function in phosphorylation-dependent ubiquitination. The F-box proteins are divided into 3 classes: Fbws containing WD-40 domains, Fbls containing leucine-rich repeats, and Fbxs containing either different protein-protein interaction modules or no recognizable motifs. The protein encoded by this gene belongs to the Fbxs class. This protein is highly similar to the rat NFB42 (neural F Box 42 kDa) protein which is enriched in the nervous system and may play a role in maintaining neurons in a postmitotic state. [provided by RefSeq, Jul 2008] (NCBI Entrez Gene Database, 26232)

Increased expression (211):
CRB1, SLC9C2, MS4A18, OR51L1, ACVRL1, OCSTAMP, F2, MEIKIN, CX3CR1, PNOC, ADAD2, OLFM4, DCAF4L1, CELA3B, PDYN, COX20, HES3, SIRPB1, SGPP2, GJB1, OR2J3, MUC20, MUC22, CTAG2, RASGRF2,
ANKRD30B, DCST1, MS4A12, ZNF648, CHRDL2, OR51I2, PLA2G1B, BTBD16, DDX53, MMP20, BHMT2, TAS2R13, GALR2, RPEL1, OIT3, LVRN, GAD2, CYP4A22, TMPRSS15, FAM167A, ACKR5, FAM237B, DERPC, CCDC9B, SQOR,
RD3, KRT86, SPRR2E, OR1C1, OR52E4, DEPP1, JAML, SPMAP2L, REELD1, CIMIP3, TRIM75, H3C3, DNAAF6, MPIG6B, ERFE, CABCOCO1, GCSAM, ABCA8, IL12RB1, PLVAP, GJA3, SIX1, RNF17, ABCC9, SPANXB1,
INHBB, LURAP1L, PCDHA3, GDA, GATA3, GDF6, LRRC72, TAS1R2, MS4A13, C1orf162, CALCA, TNFRSF17, SNX20, UCN, OR9A2, RSPH10B, TTC9B, PCDHGA7, COX7B2, VWA3B, SERPIND1, DHH, TMPRSS6, SLC22A24, P2RX1,
IL12A, TRIM29, MAB21L2, CLEC4G, ZNF366, AQP8, C11orf91, ULK1, CTAGE4, CST1, CYSLTR1, CYSLTR2, MAP3K19, A3GALT2, ADAM8, APOC4, TFAP2A, RAB40AL, C9orf50, FAM25G, SLC4A1, GSTA2, CETP, TRPM8, CRHBP,
GALNT15, CIB3, LY6G5C, CLCNKB, RGS8, TYR, LY6G6C, RHAG, CTAGE9, ABCA10, NUTM2G, PAGE2B, ANKRD20A1, RAD9B, SLITRK6, KLK4, SPATA9, POTEF, FUT6, VTCN1, ZC3H11D, FGF10, BARD1, CHST11, SMIM22,
FAM120AOS, PCDHAC1, NPC1L1, ARGLU1, PLA2G6, USP6NL, NAPRT, RAB39A, SYT3, KCNK6, MB21D2, ANKLE1, R3HCC1, DCUN1D2, STRADB, INVS, B3GAT3, RABGEF1, TTN, TCP10L, MORN5, AIRIM, RNF169, NT5DC4, SLITRK1,
BAAT, MEIOSIN, C2CD4D, COL9A2, DUSP26, GPNMB, KCNT1, VPS26A, SACK1F, UBXN2B, SIK2, CD2AP, KCNG2, TAC3, WNK3, SLC22A3, SMYD2, CILK1, TCHP, LRRC17, CARS2, GXYLT1, APOM, GRIK5, SOHLH2,
ZNF385A, METTL26, SLC50A1, PHKA2, CACNA1B, FAM78B, GNG12, MAGI2, NFATC1, MAP2K6, FAM20C

Decreased expression (126):
KLK6, FBP2, TSKU, SNX21, SCARA5, GET4, CCNA1, DNAAF19, FBXO2, LIMS2, FCRL5, CCDC154, HAMP, CA9, CDH15, HSD17B13, EPCIP, PTGER4, HRH4, UPK3B, RGPD4, CD34, OSGIN1, GPRC5D, PIK3R6,
ASAH1, ABCA13, CDH5, ELF4, TBC1D26, PNMA6F, LRRC15, OR52N2, EIF2S3B, PDS5B, PCDH12, VEGFD, ABCA9, DAW1, EMP1, GARIN1A, TM4SF19, CPNE8-AS1, LRRC56, KLK14, WAS, IL11RA, ZNF799, ZNF397, NGFR,
CFAP90, NUTM1, EXOC3L2, TSPYL2, SHISA9, FXN, ARHGEF5, ACSM1, TP53INP1, IQUB, RCL1, SOX10, ZNF70, VPS8, REEP5, ZIK1, MAOB, KIF7, PAPPA2, PRDM2, GABRB1, CSRNP1, C1orf74, ACVR2B, ZNF681,
WASL, NECTIN1, AGAP3, TMEM51, LHPP, PEX39, H2AC7, GPRASP1, APOBEC3G, BARX1, UTP14A, MYO9B, EBF2, NBPF20, KANSL3, GJA5, PSPN, CALR3, BCL7C, SYVN1, YRDC, TRNT1, RPUSD3, TRIM44, BEX4,
CCDC50, PPP2R3B, CCNC, ITPKB, MAP1B, GRPR, POMK, PRDM5, ZNF385C, MAGOH, SMPDL3A, GLIS3, RAN, ENO4, STAT6, TNFSF13B, MAP2K5-DT, CEBPG, TCOF1, TOP3B, ATP5PB, ZNF175, SYNPR, CARM1, FRMD4B,
FAH
